Set: MGS314 Murine prim myotube MyoD deficient 6h diff v 0h diff GSE10430
Species: Mus musculus
Database: Enrichr library SysMyo Muscle Gene Sets
Study: GSE10430
Set type: genes differentially expressed in disease samples or models against controls
Resource: http://sys-myo.rhcloud.com/

Down-regulated or lower (23):
Galnt1, Wwtr1, G3bp1, Hnrnpab, Ankrd49, Cdca7, Bhlhe40, Ak2, Gjb3, Piga, Nhp2, Fpgs, Mrpl12, Prpf8, Dusp6, Nup107, Apbb1ip, Orc6, Rrm2, Fkbp11, Mat2a, Las1l, Uhrf1
